Gene set: GSE100217 2 V 3 ETHANOL MOUSE
Species: Mus musculus
Database: Enrichr library RummaGEO DrugPerturbations 2025
Study: GSE100217
Set type: genes differentially expressed after treatment with a drug or compound
Resource: https://rummageo.com/

Up-regulated or higher (518):
Carmil3 Cep95 Clk1 Arid4a Mta3 Med12 Cdc42bpb Col5a1 Ttll4 Syngap1 Scn9a Afm Spaca6 Tshz2 Dio2 Stard9 Srrm2 Arglu1 Cnot3 Mpdz Garre1 Kcnt2 Thoc2 Ankfn1 Zfp638
Pcdhgc3 Kcnj9 Vsig2 Tcof1 Hhip Mtx3 Tnr Ttll3 Rph3a Ctbp2 Cracdl Cep152 Bcl9l Grik3 Ash1l Ptpru Usp48 Rufy2 Zbtb12 Kmt2a Lca5 Cgn Pnisr St3gal1 Kifc2
Rreb1 Obscn Scaf4 Cacna1d Zgpat Zfp692 Stk26 Lrch3 Anks6 Tenm1 Mthfr Evi5l Zdhhc23 Fn3krp Rara Tasor2 Kctd13 Gpr17 Rnasel Zfp609 Col11a2 Luc7l3 Plxna2 Cc2d1a Zhx2
Snrnp70 Sptbn4 Tia1 Cacna1h Scn5a Aldh1a3 Rgs11 Hmgn5 Ppip5k2 Mink1 ZNF605 L3mbtl1 Ints6l Pxdn Kcna3 Lancl3 Adap2 Flrt1 Snapc4 Nin Kansl3 Fam120c Dzip1l Rxfp1 Jag2
Gon4l Ankrd63 Arhgap45 Zmat1 Nek1 Paxbp1 Wwc1 Arhgef17 Grip1 Echdc2 Gas7 Alpk1 Catsperg2 Fnbp1 Shfl Cep135 Rsrp1 Pcdhac2 ZNF236 Mylk3 Srcin1 Ttbk2 Shc2 Luc7l Cdh23
Pcnt Nos1ap Utp20 Nfix Adar Mast1 Gabbr2 Cep162 Pfkp Adcy6 Jakmip2 Kif21a Dnajc1 Radil Krt7 Kcng1 Scrib Pcdh1 Nr2c2 Rab11fip3 Tenm3 Srcap Bahcc1 Ccar1 Pcdha9
Cemip2 Grid2ip Flna Ssh3 Cabin1 Ubp1 Ankrd52 Nefm Oxsr1 Calcoco1 Crocc Pcdha12 Zfhx2 Tspoap1 Pfkfb2 Tasor Ptprn2 Fbf1 Pcdh15 Syne1 Ccnl2 Mark2 Timp2 Dst Cuedc1
Prkcg Rbm28 Smg5 Ankhd1 Acin1 Taok2 Chd3 Lsm11 Otof Tnk2 Tsc1 Pfas Zfp276 Dlgap2 Dnase1 Frmpd3 Ogt Zc3h7a Dmpk Dnase1l2 Plec Krabd3 Cspp1 Dgkq Spen
Drp2 Ttc28 Trio Nefh Col19a1 Shank3 P3h3 BOD1L1 Cep164 Ypel4 Shroom3 Ddhd2 Chd6 Cmip Sorbs1 Dennd6b Gpr63 Gse1 Shc3 Eml6 Dnhd1 Prrc2c Usp28 Bcas1 Itpr1
Ccdc66 Pm20d2 Aff2 Sfswap Kif21b Fhip2b Atp11b Spx Rimbp2 Nckap5l Shank1 Pcdhgb1 Smg1 Zfp335 Ank1 Tnxb Pcdha1 Ttc14 Xkr7 Adra1d Nrp2 Pabpc1l2b Carm1 Celf5 Zfr2
Trank1 Khdc4 Gnb1l Sipa1l1 Anks3 Nek10 Col27a1 Marchf4 Map3k9 Pcdhga4 Mki67 Dot1l Cdc7 Serac1 Myo19 Rnf112 Adamts10 Agap2 Elfn2 Pkd1 Yeats2 Rtel1 Upf3b Stac3 Flnb
Sptbn2 Dvl1 Rnpc3 Mamdc4 Eqtn Hr Adnp Ice1 Taf15 Dgkg Myh9 Golgb1 Clasrp Bms1 Gria2 Col24a1 Sfi1 Tmem181a Fnbp4 Kcnt1 Leng8 Kif5a Zfc3h1 Fam227a Trpm7
Ptprs Elfn1 Tro Celsr3 Gprin3 Ark2c Chmp4c Mapk4 Chtf8 Cep131 Ccdc57 Csmd2 Myh4 Robo3 Znfx1 Adamts4 Perm1 Pcm1 Mdn1 Ccnl1 Sobp Adamts20 Sfxn2 Plekha6 Garem1
Ryr3 Zbtb16 Sdk2 Upf2 Szt2 Npas4 Pcdha7 Usp51 Slc25a42 Gcfc2 Tcf20 Sbno2 Ylpm1 Wsb1 Plag1 Cttnbp2 Slf2 Sltm Sds Cep290 Prpf40b Atxn2l Cemip Zmym6 Nktr
Myo9b Htr2c Dync1li2 Mybbp1a Tppp Fam193b Arhgef1 Cabp7 Gabrb2 Flii Tenm2 E4f1 Vcl Bicdl1 Prpf38b Sympk Airim Rif1 Daam2 Ptprn Prpf4b Lrrc45 Map4k2 Clip2 D130043K22Rik
Golga1 Hs6st3 Zscan26 Lmtk3 Odf2 Stk38 Irs1 Ubap1l Recql5 Guf1 Upf1 Supt20 Pacsin1 Dnajc13 Foxk1 Ino80 Csf3r Numa1 Kcnh4 Cacna1g Katnip Pdzd7 Scaf1 Slx4 Cr2
Scrt1 Grin2d Itgb1bp2 Zfp804a Myo1a Ddx4 Tmem131l Or52h1 Rfx1 Ccdc39 Mical2 Mbd6 Vash1 Zfp142 Cc2d1b Rfc1 Zfp182 Col15a1 Khsrp Zcchc7 Adamts3 Zc3h18 Sipa1l3 Cd46 Actc1
Cit Rbfox1 Kif15 Ccdc9b Unc79 Trim56 Prpf39 Klhl18 Ryr1 Cntrl Ttr Kmt2b Kmt2d Glg1 Pcdha10 Myh6 Arhgef10 4933427D14Rik Supt16 Osbpl10 Dock6 Psd Tmem210 Tecpr2 Hook1 Dab2ip
Fam13b Ccdc171 Klhl34 Pakap Pou3f4 L1cam Zfp710 Ahi1 Thra Tnrc18 Gpatch8 Slc24a2 Fam161b Lrrc7 Mapk15 Zfp445 Ahnak2 Unc13a Plekha5 Cenpe Bsn Rbm41 Slc16a14 Nrbp2 Mat2a
Dkc1 Zbtb37 Nts Rbm5 Ovgp1 Fmnl1 Fryl Peg10 Nfasc Col7a1 Smc4 Srek1 Prdm2 Trmt13 Prkab2 Cntn5 Vwa5b2 Chd5 Plch2 Stag3 Ciz1 Sptb Ddx23 Cenatac Son
Bmal2 Man2a2 Plekhn1 Camta2 Ankrd16 Pnn Dmrt2 Cep250 Wipf3 Golga4 Nbeal2 Cacng2 Pde10a Safb2 Eml5 Plekhg4 Dscaml1

Down-regulated or lower (299):
A1cf, Agt, Alas2, Ankrd7, Arhgdig, Atp5f1c, Atp5f1e, Atp5me, Atp5mf, Atp5mg, Atp5mj, Atp5mk, Atp5pd, Atp5pf, Atp5po, Aurkaip1, Bag1, Bloc1s1, Blvrb, BOLA2B, Ca1, Ca13, Ccdc107, Ccdc152, Ccni,
Cd72, Cdc50b, Cdkn1c, Cetn2, Cib2, Clec4d, Cma1, Col3a1, Cops9, Cox16, Cox20, Cox4i1, Cox6a2, Cox6b1, Cox7a2, Cox7b, Cpa2, Crabp2, Cryab, Crygc, Csrp2, Cst6, Cuedc2, Dapl1, Dctpp1,
Drap1, Dynll1, Dynlrb1, Eef1a1, Eef1b2, Eif3e, Eif3f, Eif3h, Eif3k, Elob, Esd, F13a1, Fabp5, Fam180a, Fau, Fbxl22, Fis1, Fmc1, Fth1, FTL, Gabarap, Gcat, Gmfg, Gng10, Gng11,
Gng13, Gng5, Gpx4, Grip2, H3-3A, H3c1, H3c13, Higd1b, Hint1, Hint2, HLA-DQA1, Hsd17b3, Hspb2, Hspb3, Ift27, Iftap, Igf2, Igfals, Igfbp6, Il13ra2, Il2, Immp1l, Irx3, Klk8, Krt12,
Krt27, Lars2, Lcn2, Lgals1, Lox, Lrrc17, Lsm3, Lypd2, Map1lc3a, Mgp, Micos13, Mif, Mpc1, Mpzl2, Mrpl14, Mrpl23, Mrpl30, Mrpl33, Mrpl54, Mrps21, Mrps24, Myl6, Naa38, Ndufa11, Ndufa12,
Ndufa13, Ndufa2, Ndufa3, Ndufa5, Ndufa7, Ndufa8, Ndufb1, Ndufb10, Ndufb11, Ndufb2, Ndufb4, Ndufb5, Ndufb6, Ndufb7, Ndufb8, Ndufb9, Ndufc1, Ndufc2, Ndufs6, Ndufs8, Ndufv2, Ndufv3, Nenf, Nhp2, Nnat,
Nnmt, Ntan1, Oaz3, Ostn, Pafah1b3, Pcolce, Pet100, Pf4, Pfdn1, Pfdn4, Pfdn5, Plac1, Plac9, Polr2f, Polr2k, Ppia, Ppp1r11, Prdx4, Psmb10, Psmb3, Psmb4, Psmb6, Rab5if, Rabac1, Rack1,
Rarres2, Rpgrip1, Rpl10, Rpl10a, Rpl11, Rpl12, Rpl13, Rpl13a, Rpl14, Rpl15, Rpl17, Rpl18, Rpl18a, Rpl19, Rpl21, Rpl22l1, Rpl23, Rpl23a, Rpl24, Rpl26, Rpl27, Rpl27a, Rpl28, Rpl30, Rpl31,
Rpl32, Rpl34, Rpl35, Rpl35a, Rpl36, Rpl36a, Rpl36al, Rpl37a, Rpl38, Rpl39, Rpl41, Rpl7, Rpl7a, Rpl8, Rpl9, Rplp0, Rplp1, Rplp2, Rps10, Rps11, Rps13, Rps14, Rps15, Rps15a, Rps16, Rps17,
Rps18, Rps19, Rps2, Rps20, Rps21, Rps23, Rps24, Rps25, Rps26, Rps27a, Rps27l, Rps28, Rps29, Rps3, Rps3a1, Rps4x, Rps5, Rps6, Rps7, Rps8, Rps9, Rpsa, Rsph9, S100a1, S100a13,
Sdhb, Sdhc, Sec61b, Sec61g, Selenok, Serp2, Sf3b6, Slc22a14, Slfn14, Slirp, Smim26, Snrpd2, Snrpe, Sod1, Ssr4, Stard10, Sumo2, Svbp, Tbca, Timm8b, Tma7, Tmbim4, Tmem126a, Tmem147, Tmem160,
Tmem171, Tmem223, Tmem242, Tmem256, Tmem258, Tmem52, Tmsb4x, Tomm7, Trappc2l, Trpt1, Tuba1a, Tuba1b, Tubb4a, Tyrobp, Ube2l6, Ube2u, Ulk4, Uqcc2, Uqcrh, Uqcrq, Use1, Vtn, Xpnpep2
